Silenced gene: ARL8B
Species: Homo sapiens
Database: CM4AI KOLF21J CRISPRi Gene Perturbation Atlas, Harmonizome

Up-regulated genes (251):
DIO1, OPRL1, TCAF2, SPATA31H1, BHLHA9, WFDC13, PILRB, SLC18A1, NR1H4, NPAS4, MAX, RGS4, CHRND, ATP2B3, STAMBP, FOXA1, RPL12, MROH6, KCNT1, SEPTIN11, C8orf48, PLA1A, DMRTC1B, ETV7, FAM9B,
TMPRSS11A, ZNF366, CCDC38, CYBB, PGA3, EIF1B, GPX5, ADRB2, COX7A1, CCDC73, AARD, OR2B6, JAK2, CFAP47, PKHD1L1, PAQR5, IL17RC, PNMA8B, SPATA31E1, TMIE, CFAP157, KCNK9, KTN1, OR51M1, FNIP2,
PNMT, LOX, FER1L6, CSTL1, CALR, PROZ, TPTE, SMIM22, ASDURF, GLI2, C19orf38, ZNF99, HES2, HORMAD2, LRRC56, HLA-DMB, FADS6, RAD21L1, TUBA3D, FGF7, OR52N2, DCAF12L2, CBLIF, IVD, ERVW-1,
LY6S, APOL6, LY6G6D, NKX2-5, ALDH3B1, TEX48, MAGIX, FGR, B3GNT8, PAGE4, SPOP, DGKH, DLG2, ARVCF, VIT, KMT2A, C3AR1, CX3CL1, NNAT, SLC6A2, NUCKS1, GBP4, ATP7B, RELL2, HAPSTR1,
VTCN1, PCDHGA3, ZYG11A, MUC17, SIGLEC7, DPYS, POLR2J2, OR6J1, DNAJB6, TEX35, RLN1, FOXI3, OR52E5, DDX43, MB, SLC35G6, MYO1G, TEX36, MEI1, EVI2A, TMPRSS11D, FAM178B, LRRIQ3, OR52N4, CNTN5,
POLR3B, CCDC42, RABAC1, DDX1, KLK14, IGFBP7, RASA4, BHLHE40, B4GALNT2, SAA2, ZNF575, CASP4, PSAPL1, LOXL4, PTP4A2, SHISA5, CRYBB2, FBXL22, RIMBP2, DUOX2, C22orf42, AUP1, TMEM271, PDCL, ASB8,
ZNF541, ELOA2, HHATL, STX1B, FUT3, OR7C1, IQSEC1, PCDHGB2, NWD2, ISM2, MPPED1, C11orf87, RCVRN, GJB5, LY6H, SMAD5, GCSAML, GRAP2, TMEM179, ADAM33, LKAAEAR1, KCNJ10, SLC38A12, RGS13, PCDHB2,
MUSTN1, AKR7A3, TMEM72, ITK, C1QTNF2, CARNS1, TMEM200A, ZNF514, LHX5, OCM, CYP1B1, TREH, PTPN14, C4orf50, IQCM, PSMA8, MYPN, IRF5, KLHDC1, MORN3, ZNF441, BTD, FPR3, NXPE1, GCM1,
ZNF492, AP2B1, NTN5, CITED1, RGCC, ASB17, CD48, CFAP299, AGTR1, GRHL3, GANC, NPTX1, CARD9, CHD5, CNNM1, ARFGAP3, OR2AT4, PSD2, MYO1A, CLCN2, ITIH4, GJD3, TUBB1, GHSR, SOX1,
ZFYVE16, NUTM2D, BTBD16, IZUMO4, ZBTB4, TSPAN32, NTRK2, ADRA1B, TAFA3, TRPV5, MTMR2, PRM1, GARIN6, PTCH2, GALR2, DKK2, ATOH1, GNAI3, SCNN1B, DUSP13B, LYPD1, ZDHHC19, SRC, PNMA5, TRPM8,
MIEF1
